# BRD-K72264770_-666_MCF7_6.0_h_10.0_um

Organism: Homo sapiens
Source: Harmonizome dataset LINCS L1000 CMAP Signatures of Differentially Expressed Genes for Small Molecules
Set type: small molecule perturbation
Association: gene-small molecule associations by differential expression of gene following small molecule perturbation
Measurement: gene expression by L1000 assay

Increased expression (19):
KDM4B KCNE4 IRS2 BHLHE40 MET F3 NAMPT PER1 HK2 DAPK1 TCF4 MYC SLC1A1 BNIP3 SLC2A1 UCHL1 SEL1L3 ACSL1 DDIT4

Decreased expression (12):
- TNNT1 (troponin T1, slow skeletal type)
- TUSC3 (tumor suppressor candidate 3)
- YWHAE (tyrosine 3-monooxygenase/tryptophan 5-monooxygenase activation protein epsilon)
- TNFSF10 (TNF superfamily member 10)
- ADGRL2 (adhesion G protein-coupled receptor L2)
- CCL5 (C-C motif chemokine ligand 5)
- PTGER4 (prostaglandin E receptor 4)
- LPAR6 (lysophosphatidic acid receptor 6)
- CD40 (CD40 molecule)
- CANT1 (calcium activated nucleotidase 1)
- HSPA1A (heat shock protein family A (Hsp70) member 1A)
- ERBB4 (erb-b2 receptor tyrosine kinase 4)
